Organism: Homo sapiens
Source: Harmonizome dataset Tahoe Therapeutics Tahoe 100M Perturbation Atlas
Set type: drug perturbation
Association: gene-drug perturbation associations by differential expression of gene following drug perturbation
Measurement: gene expression by RNA-seq

Increased expression (100):
- ITGA2 (integrin subunit alpha 2)
- HSP90AA1 (heat shock protein 90 alpha family class A member 1)
- POTEF (POTE ankyrin domain family member F)
- SOX4 (SRY-box transcription factor 4)
- ZFP36L1 (ZFP36 like 1 zinc finger CCCH-type)
- LDHA (lactate dehydrogenase A)
- CSTB (cystatin B)
- P4HA1 (prolyl 4-hydroxylase subunit alpha 1)
- ERO1A (endoplasmic reticulum oxidoreductase 1 alpha)
- IFI6 (interferon alpha inducible protein 6)
- IGFBP3 (insulin like growth factor binding protein 3)
- TMEM165 (transmembrane protein 165)
- TXNIP (thioredoxin interacting protein)
- TMF1 (TATA element modulatory factor 1)
- ATP1B1 (ATPase Na+/K+ transporting subunit beta 1)
- ARRDC3 (arrestin domain containing 3)
- FTL (ferritin light chain)
- PLOD2 (procollagen-lysine,2-oxoglutarate 5-dioxygenase 2)
- BASP1 (brain abundant membrane attached signal protein 1)
- LMO7 (LIM domain 7)
- GPRC5A (G protein-coupled receptor class C group 5 member A)
- ITCH (itchy E3 ubiquitin protein ligase)
- IFITM1 (interferon induced transmembrane protein 1)
- EFNA5 (ephrin A5)
- MYO6 (myosin VI)
- TRIO (trio Rho guanine nucleotide exchange factor)
- BNIP3L (BCL2 interacting protein 3 like)
- TPI1 (triosephosphate isomerase 1)
- RPL12 (ribosomal protein L12)
- TMSB4X (thymosin beta 4 X-linked)
- IFITM3 (interferon induced transmembrane protein 3)
- RPS12 (ribosomal protein S12)
- ARL6IP5 (ARF like GTPase 6 interacting protein 5)
- HLA-A (major histocompatibility complex, class I, A)
- RAB11FIP1 (RAB11 family interacting protein 1)
- ENO2 (enolase 2)
- LIMCH1 (LIM and calponin homology domains 1)
- TSC22D2 (TSC22 domain family member 2)
- COPA (coat protein complex I subunit alpha)
- SMURF1 (SMAD specific E3 ubiquitin protein ligase 1)
- RALGPS2 (Ral GEF with PH domain and SH3 binding motif 2)
- DDIT4 (DNA damage inducible transcript 4)
- INPP4B (inositol polyphosphate-4-phosphatase type II B)
- DUSP6 (dual specificity phosphatase 6)
- SERINC1 (serine incorporator 1)
- NFKBIZ (NFKB inhibitor zeta)
- MSN (moesin)
- KDELR1 (KDEL endoplasmic reticulum protein retention receptor 1)
- RAP2B (RAP2B, member of RAS oncogene family)
- MBOAT2 (membrane bound glycerophospholipid O-acyltransferase 2)
- IFI27 (interferon alpha inducible protein 27)
- ATP2B4 (ATPase plasma membrane Ca2+ transporting 4)
- MDK (midkine)
- TMSB10 (thymosin beta 10)
- KMT2C (lysine methyltransferase 2C)
- STRN3 (striatin 3)
- COXFA4L3 (cytochrome c oxidase associated subunit FA4L3)
- ADM (adrenomedullin)
- ENO1 (enolase 1)
- BLZF1 (basic leucine zipper nuclear factor 1)
- NPEPPS (aminopeptidase puromycin sensitive)
- WSB1 (WD repeat and SOCS box containing 1)
- VEGFA (vascular endothelial growth factor A)
- IGF2BP2 (insulin like growth factor 2 mRNA binding protein 2)
- CDCP1 (CUB domain containing protein 1)
- MACC1 (MET transcriptional regulator MACC1)
- PGK1 (phosphoglycerate kinase 1)
- RPS3 (ribosomal protein S3)
- CD2AP (CD2 associated protein)
- LAMB3 (laminin subunit beta 3)
- LY6E (lymphocyte antigen 6 family member E)
- CLIP4 (CAP-Gly domain containing linker protein family member 4)
- MMAB (metabolism of cobalamin associated B)
- NCOA2 (nuclear receptor coactivator 2)
- ESRP1 (epithelial splicing regulatory protein 1)
- RPL18 (ribosomal protein L18)
- CLDN12 (claudin 12)
- NDRG1 (N-myc downstream regulated 1)
- CTSS (cathepsin S)
- TACSTD2 (tumor associated calcium signal transducer 2)
- CBX3 (chromobox 3)
- SEC23A (SEC23 homolog A, COPII component)
- TUBB4B (tubulin beta 4B class IVb)
- SYNCRIP (synaptotagmin binding cytoplasmic RNA interacting protein)
- WFDC2 (WAP four-disulfide core domain 2)
- MXD1 (MAX dimerization protein 1)
- F3 (coagulation factor III, tissue factor)
- NOTCH2 (notch receptor 2)
- EIF1 (eukaryotic translation initiation factor 1)
- CLDN4 (claudin 4)
- GNB2 (G protein subunit beta 2)
- IRF7 (interferon regulatory factor 7)
- SREK1IP1 (SREK1 interacting protein 1)
- MCTP2 (multiple C2 and transmembrane domain containing 2)
- SRRM1 (serine and arginine repetitive matrix 1)
- FAM3C (FAM3 metabolism regulating signaling molecule C)
- TES (testin LIM domain protein)
- CIB1 (calcium and integrin binding 1)
- NR2F2 (nuclear receptor subfamily 2 group F member 2)
- PTPRF (protein tyrosine phosphatase receptor type F)

Decreased expression (100):
- HSPA5 (heat shock protein family A (Hsp70) member 5)
- HSP90B1 (heat shock protein 90 beta family member 1)
- PTMA (prothymosin alpha)
- FN1 (fibronectin 1)
- RPL35A (ribosomal protein L35a)
- GAPDH (glyceraldehyde-3-phosphate dehydrogenase)
- RPLP1 (ribosomal protein lateral stalk subunit P1)
- ACTG1 (actin gamma 1)
- RPS23 (ribosomal protein S23)
- CANX (calnexin)
- RPS29 (ribosomal protein S29)
- ABTB2 (ankyrin repeat and BTB domain containing 2)
- RPS6 (ribosomal protein S6)
- RPL8 (ribosomal protein L8)
- ERC2 (ELKS/RAB6-interacting/CAST family member 2)
- UPP1 (uridine phosphorylase 1)
- S100A10 (S100 calcium binding protein A10)
- AHNAK (AHNAK nucleoprotein)
- ZSWIM6 (zinc finger SWIM-type containing 6)
- RPL34 (ribosomal protein L34)
- HNRNPA2B1 (heterogeneous nuclear ribonucleoprotein A2/B1)
- RPS8 (ribosomal protein S8)
- DCBLD2 (discoidin, CUB and LCCL domain containing 2)
- EXT1 (exostosin glycosyltransferase 1)
- TPT1 (tumor protein, translationally-controlled 1)
- G0S2 (G0/G1 switch 2)
- SAMD4A (sterile alpha motif domain containing 4A)
- NAV2 (neuron navigator 2)
- RPS13 (ribosomal protein S13)
- DEK (DEK proto-oncogene)
- SLC38A1 (solute carrier family 38 member 1)
- RPLP2 (ribosomal protein lateral stalk subunit P2)
- RAB7A (RAB7A, member RAS oncogene family)
- RPL28 (ribosomal protein L28)
- RAD21 (RAD21 cohesin complex component)
- TBL1XR1 (TBL1X/Y related 1)
- PLEC (plectin)
- RPS10 (ribosomal protein S10)
- ANXA2 (annexin A2)
- PABPC1 (poly(A) binding protein cytoplasmic 1)
- ZFAND3 (zinc finger AN1-type containing 3)
- MAP4K4 (mitogen-activated protein kinase kinase kinase kinase 4)
- PKM (pyruvate kinase M1/2)
- MYH9 (myosin heavy chain 9)
- EEF1D (eukaryotic translation elongation factor 1 delta)
- SMC4 (structural maintenance of chromosomes 4)
- GNB1 (G protein subunit beta 1)
- SQSTM1 (sequestosome 1)
- PTK2 (protein tyrosine kinase 2)
- SPTBN1 (spectrin beta, non-erythrocytic 1)
- MAP4 (microtubule associated protein 4)
- HSPA9 (heat shock protein family A (Hsp70) member 9)
- RPL5 (ribosomal protein L5)
- VIM (vimentin)
- INTS6 (integrator complex subunit 6)
- EEF2 (eukaryotic translation elongation factor 2)
- USP53 (ubiquitin specific peptidase 53)
- KRT7 (keratin 7)
- MDM2 (MDM2 proto-oncogene)
- RPS11 (ribosomal protein S11)
- VCL (vinculin)
- PALLD (palladin, cytoskeletal associated protein)
- RPS20 (ribosomal protein S20)
- RHEB (Ras homolog, mTORC1 binding)
- GNAS (GNAS complex locus)
- MAP4K5 (mitogen-activated protein kinase kinase kinase kinase 5)
- MCL1 (MCL1 apoptosis regulator, BCL2 family member)
- HNRNPH1 (heterogeneous nuclear ribonucleoprotein H1)
- EIF4A2 (eukaryotic translation initiation factor 4A2)
- IFIH1 (interferon induced with helicase C domain 1)
- FHIT (fragile histidine triad diadenosine triphosphatase)
- TRAF3 (TNF receptor associated factor 3)
- ALCAM (activated leukocyte cell adhesion molecule)
- DSPP (dentin sialophosphoprotein)
- SPAG9 (sperm associated antigen 9)
- PDIA3 (protein disulfide isomerase family A member 3)
- ANKRD11 (ankyrin repeat domain 11)
- KPNB1 (karyopherin subunit beta 1)
- PPP1R13B (protein phosphatase 1 regulatory subunit 13B)
- APP (amyloid beta precursor protein)
- GOLGA4 (golgin A4)
- LDHB (lactate dehydrogenase B)
- RYBP (RING1 and YY1 binding protein)
- KIAA1217 (KIAA1217)
- RPL38 (ribosomal protein L38)
- RPS27A (ribosomal protein S27a)
- WNK1 (WNK lysine deficient protein kinase 1)
- TBCA (tubulin folding cofactor A)
- HMGB1 (high mobility group box 1)
- PARP14 (poly(ADP-ribose) polymerase family member 14)
- RHOBTB3 (Rho related BTB domain containing 3)
- SIPA1L1 (signal induced proliferation associated 1 like 1)
- SMCHD1 (structural maintenance of chromosomes flexible hinge domain containing 1)
- TAX1BP1 (Tax1 binding protein 1)
- GARS1 (glycyl-tRNA synthetase 1)
- SEPTIN11 (septin 11)
- ASPH (aspartate beta-hydroxylase)
- GFPT1 (glutamine--fructose-6-phosphate transaminase 1)
- SERINC5 (serine incorporator 5)
- DST (dystonin)

Gene set: 18β-Glycyrrhetinic acid_NCI-H2347
18β-Glycyrrhetinic acid perturbation in NCI-H2347 cell line (Tahoe Therapeutics)
